Organism: Homo sapiens
Source: KnockTF
Method: differential expression after knockdown or knockout of a transcription factor or cofactor; direction is not given

Most changed genes, in the source's order (500):
LCN2, GDF15, IFI27, IFITM1, MX1, IRF9, IGFBP3, GAL, CLDN1, REG4, IFI6, ALDH3A1, FGFBP1, LOXL4, PROM2, CXCL5, IFI44, IFI44L, CXCL1, KRT15, AGR2, TSPAN8, ADAM19, MLPH, SDC1,
APCDD1L, NETO2, UBE2L6, S100A4, PLCH2, OAS1, RHOBTB3, ID1, RRM2, EPHA1, SCARB1, HNRNPM, ADM, STAT1, HPGD, BRI3BP, MORF4L2, NR2F1, GKN2, CD63, RPS28, STRN3, RAP2A, ZNF248, TACSTD2,
CLDN7, PRELID1, CCN2, PRRG2, UHRF1, TCEAL9, TH, OAS3, C1QBP, PARP9, POM121C, ENDOG, MYOF, CLTRN, SLC33A2, EEF1A2, ADGRG1, TXNRD1, SLIT2, MDK, IFIT1, B2M, FOXQ1, IFITM2, MIR503HG,
SCARA5, PODXL, RPS2, RELN, ABCC3, NCOR2, SFXN1, PRSS35, ZFP36, PLAAT4, PTBP1, SULF2, S100A11, CCDC92, PRMT3, PRSS3, HSPE1, SC5D, SH3BGRL3, GJB2, HIPK2, ITGB2, SELENOW, APOBEC3G, HTRA1,
SCD, MCM4, ALDH18A1, HAS3, SHISA2, ID3, CNOT3, CDH3, ITGA2, EEF2, KIF14, SAMD9, FH, XPO1, HLA-B, SYNCRIP, LYAR, RGS4, WDR82, LOC644936, ITPR3, PRSS2, SOX18, GNG10, IFI35,
EBNA1BP2, NOP58, AIF1L, RALY, FBP1, BIN1, STIL, TRIOBP, RAB3B, IFI27L1, IRF1, H2AX, NRBP2, FSTL1, LTB, CUL1, INHBB, MRPL12, SLC6A10P, TBXAS1, CDH1, DOCK10, CRB3, NPDC1, HEY1,
FAT1, SRGN, ITGA5, SPACA6, LOC388564, SERPINE2, NMU, MRPL41, TAGLN3, SPATA20, PPP1R11, PECAM1, PTMA, ANXA5, INO80E, CUL2, SERPINB1, RRAS, DPYSL4, SPOCK1, SMYD3, ACP6, GNG11, PODXL2, SEMA4B,
TFPI, TMEM125, PTGES3, GPR4, RAB5B, RBBP5, KIFC2, BAG3, TMC6, LAMC3, POLR2A, IDH1, PANX2, ECM1, LRATD2, GCLM, FOXC1, ATAD3A, NUP153, STAT2, DHX30, RBM38, PRAC1, SPTY2D1, GALNT18,
NAT10, ATP6V0A2, KRT7, TPX2, AKR1C3, RDH11, GSTK1, TPP1, TRAP1, SLC35E4, RPS23, GNA11, OXTR, LRRFIP1, ATF5, MYH10, GUSB, MPZL2, HCFC1R1, CDK2AP1, IRX2, IL37, SLC6A8, SLC31A1, MCUR1,
RPS26, GNG12, MID1IP1, FABP4, YIPF6, GULP1, HSBP1, RPL26, RANBP1, RASD1, KRTCAP2, TMEM42, DHRS9, FZD8, PLAT, VCAN, GCN1, ABCA1, SERPINB2, DNTTIP1, CHCHD10, GSTA4, ESRRA, DHRS2, MCRIP2,
INTS3, IL1B, LY6E, SMARCA4, GTPBP3, PIGW, PERP, NXT1, POLR3B, MACROD1, ZNF91, S100A3, CCDC86, WNT7B, RPS19BP1, SDF4, SGTA, LTBP3, SAMD9L, PDE4C, ITPK1, SERPIND1, DUS3L, DPYSL3, LXN,
ZNF446, BLVRA, ANKRD9, ERO1A, PJA2, SLC16A9, LSM7, RWDD3, ESM1, B4GALNT4, AIG1, REC8, ABI3BP, NT5E, SEMA4F, PEX11A, CARM1, TRPT1, SDCBP, LOC728643, ANAPC1, TXNDC5, RAB13, MRPS30, KLHL36,
PHB1, PLCD3, TTC27, RRP1, HOXD4, HLA-H, POLR3A, TMEM106C, SPCS2, NDUFAB1, RNASE4, OVOL2, TLE1, PIGC, TRIB3, BST2, APOBEC3C, RBM12, CAPS, DPAGT1, SCAF4, LPCAT4, HNRNPAB, YBX1, ANXA2P1,
TUBB4A, FLNC, BBS2, IFNGR2, TTC1, SLC1A3, SERF2, ZNF462, REXO4, RAB17, REEP6, DNMT1, ZNF296, PPP3CB, CEACAM6, LOC407835, FOXK1, CETN3, KCTD20, SLC16A3, BANF1, NAMPT, OSBPL7, MT1F, PDLIM1,
HSD17B2, EFNB3, ARHGEF16, EIF4A2, SLC9D1, IL7R, SLC25A51, NSMCE2, ANKRD29, GFM1, TINF2, ANG, HSPBP1, POLE, ABCC4, RP2, LHX2, GPHRA, EIF4G1, MEX3D, LNPK, MYO10, IFIT2, SLC27A3, CNTNAP1,
UBA3, S100A13, NUP214, CDC50B, URB2, JAG2, SMAD6, SNURF, GSDMD, RPS21, CHRM3, SCARNA13, ZFAND2B, NPEPL1, RHPN2, SLC37A1, ZNF664, SHISA3, NUCLEOLIN, LMBRD1, FLII, PPL, MRPL23, YWHAB, MSMP,
CCDC34, CCDC88C, TGFBI, NOC2L, COMT, MEGF6, SNAPC1, MELK, CXCL6, THBS1, C1GALT1C1, PEX11B, KPNB1, MRPL33, TRAPPC6A, PIGT, ISOC1, ISG15, TMEM187, CXCL8, PABPC4, HERPUD1, MAP6D1, F12, RAVER1,
FAM3C, EMP1, ATP6V1E1, MRPL4, MAST2, CREBZF, SOX15, ATP23, SH2B3, WASF2, POLRMT, PCSK1N, VPS26C, CDKN2AIP, CD68, OSBPL1A, MYH9, MAPK13, OSTF1, NTNG1, SNORA70, PAM, TMED2, MOK, TSLIG3A,
ITPRID2, UCK2, NUCB1, ODZ3, CFL1, ANP32B, EFNB2, LAD1, MR1, NACC1, DYNC1H1, NGEF, SLC37A4, SLC75A1, TK1, TIMP1, ADARB1, CHD4, SAT1, MCM6, PSMD14, SLC35E3, FASTKD5, WNT5A, BAZ1A,
PA2G4, MKX, TGDS, CIAO2B, CD320, CHSY3, ANKRD22, CDC42BPB, PRR7, ACO1, SLC20A1, PPDPF, MYL6B, OXR1, SIX4, CERS6, MTREX, PRRC2A, TTLL12, MAL2, LAMC2, TRIP13, ABHD3, IFIH1, GCAT

Perturbed factor: HSF1 (DataSet_01_186)
